F2RL1
Homo sapiens, Harmonizome dataset CM4AI KOLF21J CRISPRi Gene Perturbation Atlas

coagulation factor II (thrombin) receptor-like 1. Coagulation factor II (thrombin) receptor-like 1 (F2RL1) is a member of the large family of 7-transmembrane-region receptors that couple to guanosine-nucleotide-binding proteins. F2RL1 is also a member of the protease-activated receptor family. It is activated by trypsin, but not by thrombin. It is activated by proteolytic cleavage of its extracellular amino terminus. The new amino terminus functions as a tethered ligand and activates the receptor. The F2RL1 gene contains two exons and is widely expressed in human tissues. The predicted protein sequence is 83% identical to the mouse receptor sequence. [provided by RefSeq, Jul 2008] (NCBI Entrez Gene Database, 2150)

Set type: gene perturbation
Association: gene-gene perturbation associations by differential expression of gene A following perturbation of gene B
Measurement: gene expression by RNA-seq

Increased expression (220):
GRAP2, LEP, LOC102724877, KIAA1755, LVRN, THEMIS, ITIH4, STARD6, PODNL1, APOBEC1, MSX1, PRDM12, IL2RB, PSAPL1, ITK, GMNC, FAM131C, FAM81B, RNASE9, PSMA8, SLC34A3, GREM1, MMEL1, GDF9, TAS2R43,
TRAF3IP3, ANGPTL6, MMP12, PLA2G1B, ZC2HC1B, HGD, HOXB1, SPDEF, ARL5C, PTPRQ, GPR26, NUGGC, MFAP4, SLC30A4, SCNN1G, SLC6A3, FGD2, AADACL3, CD19, SH2D7, LRRC14B, TXNDC8, PNMA5, FGL1, EPPIN,
MYOM2, TRIM77, GGT5, PRSS36, FABP12, SLC28A3, LRTM3, OR2A25, ACR, LCN10, TMPRSS11F, PLEKHG7, CD274, NOTUM, SFTPD, GCKR, ASB15, UGT1A6, PCDHGC5, KCNC2, ITGB2, IL9R, C8G, HTD2, KLK15,
TIPE2, PPP1R14C, COX7B2, LMOD3, TTLL13, FYB1, ANGPTL8, STING1, SELE, GLYATL1B, PRH2, DAW1, CHST5, NOTCH2NLB, CIMIP3, TRIML1, EOMES, SFTA2, C10orf105, KCNA1, LOC124902436, NKX6-1, PFN4, TMPPE, GREP1,
PSG3, MT3, PRSS1, AQP7, GBA3, TBPL2, UGT2B4, TBC1D9, SCGB1A1, TRIM29, TBC1D28, LRRN4CL, CARD6, NUTM2A, CMPK2, POTEJ, POTEF, GH2, RNF222, TRPM2, CNTF, AMIGO1, FNDC1, PDF, EBF2,
MCHR1, ZNF365, EFCAB3, LY6K, UNC93A, C17orf107, CD300LF, CD7, CFAP52, SMIM18, TLNRD1, IFNGR1, BTNL9, C17orf114, CHP2, ACAD8, CCN1, RPS29, INPPL1, TUBB6, PDK2, LATS1, SETMAR, HDAC8, POLR2E,
HAUS8, ZMYM2, EFCAB9, TMEM82, ARHGAP15, SLC44A4, LPAR5, LOC105378220, C2orf72, ADAMTS15, RELN, CNTNAP1, SPNS2, ARMCX5-GPRASP2, E4F1, IFI35, SEC61A1, SMDT1, PCDHB14, TPGS2, RPS18, PERP, TDG, TNFAIP3, DDHD1,
TPRN, PJVK, LRP5, WASHC2A, ZNF256, RNF111, CMAS, PDE9A, RDM1, PTPRR, FAM168A, PSMC3, ZBTB9, GIN1, SUMO2, NRL, ZNF565, SLC8A2, PSMA5, NEB, ST14, MATN4, TUBB3, RPL30, RNF114,
OPLAH, STRADB, ITGA3, ZMAT1, NBPF12, CAPN15, DCTN5, CCDC102A, RBCK1, SFMBT2, COG4, TPMT, DNAJC3, ATG4D, BMX, GBF1, VPS4A, POU2F2, ARRDC3, FRZB

Decreased expression (121):
- ITGB1BP2 (integrin subunit beta 1 binding protein 2)
- CARMIL3 (capping protein regulator and myosin 1 linker 3)
- CBY3 (chibby family member 3)
- ABHD1 (abhydrolase domain containing 1)
- PGAM2 (phosphoglycerate mutase 2)
- PARVG (parvin gamma)
- ZNF747 (zinc finger protein 747)
- PPP1R12C (protein phosphatase 1 regulatory subunit 12C)
- PITX3 (paired like homeodomain 3)
- GFRA3 (GDNF family receptor alpha 3)
- STK31 (serine/threonine kinase 31)
- LRRC32 (leucine rich repeat containing 32)
- RNASE6 (ribonuclease A family member 6)
- GRM2 (glutamate metabotropic receptor 2)
- POU3F4 (POU class 3 homeobox 4)
- FXYD2 (FXYD domain containing ion transport regulator 2)
- PSD2 (pleckstrin and Sec7 domain containing 2)
- MDFIC2 (MyoD family inhibitor domain containing 2)
- PTGS1 (prostaglandin-endoperoxide synthase 1)
- CXCL13 (C-X-C motif chemokine ligand 13)
- FOXN4 (forkhead box N4)
- ABCA9 (ATP binding cassette subfamily A member 9)
- SEMA3G (semaphorin 3G)
- NR1I2 (nuclear receptor subfamily 1 group I member 2)
- SLC22A11 (solute carrier family 22 member 11)
- CX3CL1 (C-X3-C motif chemokine ligand 1)
- ASPG (asparaginase)
- ARSI (arylsulfatase family member I)
- LRRC63 (leucine rich repeat containing 63)
- ABCG8 (ATP binding cassette subfamily G member 8)
- ITGA10 (integrin subunit alpha 10)
- FCER1G (Fc epsilon receptor Ig)
- MUC16 (mucin 16, cell surface associated)
- ZGLP1 (zinc finger GATA like protein 1)
- DMRT1 (doublesex and mab-3 related transcription factor 1)
- BHMT (betaine--homocysteine S-methyltransferase)
- VMO1 (vitelline membrane outer layer 1 homolog)
- NIM1K (NIM1 serine/threonine protein kinase)
- CCDC170 (coiled-coil domain containing 170)
- CEBPA (CCAAT enhancer binding protein alpha)
- LRRC26 (leucine rich repeat containing 26)
- TRAF4 (TNF receptor associated factor 4)
- CDH6 (cadherin 6)
- APOBEC3G (apolipoprotein B mRNA editing enzyme catalytic subunit 3G)
- TPM1 (tropomyosin 1)
- VIPR1 (vasoactive intestinal peptide receptor 1)
- BUB1 (BUB1 mitotic checkpoint serine/threonine kinase)
- DHRS3 (dehydrogenase/reductase 3)
- USP6 (ubiquitin specific peptidase 6)
- PLPP7 (phospholipid phosphatase 7 (inactive))
- SLC6A16 (solute carrier family 6 member 16)
- HEXIM1 (HEXIM P-TEFb complex subunit 1)
- MVB12B (multivesicular body subunit 12B)
- RELB (RELB proto-oncogene, NF-kB subunit)
- DRAM2 (DNA damage regulated autophagy modulator 2)
- NUDT22 (nudix hydrolase 22)
- ADSS2 (adenylosuccinate synthase 2)
- DIAPH3 (diaphanous related formin 3)
- DVL3 (dishevelled segment polarity protein 3)
- GPA33 (glycoprotein A33)
- POFUT4 (protein O-fucosyltransferase 4)
- POM121L2 (POM121 transmembrane nucleoporin like 2)
- CD70 (CD70 molecule)
- SLC8A3 (solute carrier family 8 member A3)
- SGMS2 (sphingomyelin synthase 2)
- MTMR12 (myotubularin related protein 12)
- RABEP1 (rabaptin, RAB GTPase binding effector protein 1)
- FBXL15 (F-box and leucine rich repeat protein 15)
- DIO2 (iodothyronine deiodinase 2)
- EXD1 (exonuclease 3'-5' domain containing 1)
- ACCS (1-aminocyclopropane-1-carboxylate synthase homolog (inactive))
- C2CD5 (C2 calcium dependent domain containing 5)
- LHPP (phospholysine phosphohistidine inorganic pyrophosphate phosphatase)
- CEP85L (centrosomal protein 85L)
- AASS (aminoadipate-semialdehyde synthase)
- ADCK1 (aarF domain containing kinase 1)
- MAK (male germ cell associated kinase)
- EXOC1 (exocyst complex component 1)
- LMBRD2 (LMBR1 domain containing 2)
- ACSBG1 (acyl-CoA synthetase bubblegum family member 1)
- B3GNT3 (UDP-GlcNAc:betaGal beta-1,3-N-acetylglucosaminyltransferase 3)
- FAM181B (family with sequence similarity 181 member B)
- MGAM (maltase-glucoamylase)
- ARL5A (ARF like GTPase 5A)
- PRDM1 (PR/SET domain 1)
- INCA1 (inhibitor of CDK, cyclin A1 interacting protein 1)
- PLD6 (phospholipase D family member 6)
- MAPKAPK5 (MAPK activated protein kinase 5)
- MAP3K10 (mitogen-activated protein kinase kinase kinase 10)
- DNAJB12 (DnaJ heat shock protein family (Hsp40) member B12)
- LYRM7 (LYR motif containing 7)
- MYLIP (myosin regulatory light chain interacting protein)
- PLPP2 (phospholipid phosphatase 2)
- LMCD1 (LIM and cysteine rich domains 1)
- COQ5 (coenzyme Q5, methyltransferase)
- LIF (LIF interleukin 6 family cytokine)
- MAP10 (microtubule associated protein 10)
- FAM167B (family with sequence similarity 167 member B)
- MGAT5B (alpha-1,6-mannosylglycoprotein 6-beta-N-acetylglucosaminyltransferase B)
- STK40 (serine/threonine kinase 40)
- SLC35F3 (solute carrier family 35 member F3)
- ARID2 (AT-rich interaction domain 2)
- PMPCA (peptidase, mitochondrial processing subunit alpha)
- RIMS2 (regulating synaptic membrane exocytosis 2)
- PLK1 (polo like kinase 1)
- BLOC1S5 (biogenesis of lysosomal organelles complex 1 subunit 5)
- MYCL (MYCL proto-oncogene, bHLH transcription factor)
- ZNF723 (zinc finger protein 723)
- MAST2 (microtubule associated serine/threonine kinase 2)
- GARIN2 (golgi associated RAB2 interactor family member 2)
- AMPH (amphiphysin)
- ACOT6 (acyl-CoA thioesterase 6)
- NHLH1 (nescient helix-loop-helix 1)
- CFAP53 (cilia and flagella associated protein 53)
- BBS5 (Bardet-Biedl syndrome 5)
- UNC119 (unc-119 lipid binding chaperone)
- CUL4B (cullin 4B)
- WHRN (whirlin)
- CNRIP1 (cannabinoid receptor interacting protein 1)
- NMI (N-myc and STAT interactor)
- PCDH10 (protocadherin 10)
